MEOX2
Homo sapiens, Harmonizome dataset CM4AI KOLF21J CRISPRi Gene Perturbation Atlas

mesenchyme homeobox 2. This gene encodes a member of a subfamily of non-clustered, diverged, antennapedia-like homeobox-containing genes. The encoded protein may play a role in the regulation of vertebrate limb myogenesis. Mutations in the related mouse protein may be associated with craniofacial and/or skeletal abnormalities, in addition to neurovascular dysfunction observed in Alzheimer's disease. [provided by RefSeq, Jul 2008] (NCBI Entrez Gene Database, 4223)

Set type: gene perturbation
Association: gene-gene perturbation associations by differential expression of gene A following perturbation of gene B
Measurement: gene expression by RNA-seq

Increased expression (256):
CD79A FGF21 MS4A4E SLC26A1 ROBO4 KLRK1 OR51A7 CX3CL1 CELA3A RAX PCDHB7 SLC35G5 PDE6A ALB HRH1 VSX2 EDAR CFAP99 PCDHB11 OAS2 LOC390937 ELAVL4 FPR3 FPR2 RAET1E
COL19A1 HES7 PCDHGB3 TCP11 MPL PRDM16 RASSF6 CPLX1 C2orf78 MAS1 HAND1 UBASH3A ARSH PCDHGA12 TMEM89 F9 BSX SKOR1 CDKN2B TBR1 RSPO1 GRIA2 PLXNB3 ADAD2 C11orf86
ARSF ANKRD34C RGL1 GRM6 THSD8 DNAI7 PLAAT4 SLURP2 CCN3 STYXL2 DEFB108B DDC LTB4R2 MYH1 SPEM1 TAF9B PLAAT2 PLPP4 PCARE PRR20G MAP3K4-AS1 OR52P1 SERTM2 AKAIN1 CFAP73
LHFPL7 MUCL3 CLEC20A MPIG6B SPACDR CSGALNACT1 TMEM190 BARX2 GSC S100P PRR4 TBX5 SLAMF1 RNF113B GDF10 SPMIP9 IL5 IL6 C7orf57 PGA5 VCX3A DOK7 IMPG2 OSTN WNT9B
GDF6 GDF7 OR10AG1 FGFBP1 FGFBP2 ARHGAP15 IL1R1 ULBP3 B4GALNT2 VAX1 LY96 ZNF366 NACA2 A3GALT2 CALR3 KLK15 C8orf89 ITGB7 SULT1E1 APOB ERMN TBPL2 SCNN1D DYTN HS3ST6
PMP2 LRRC32 HGFAC LCT P2RX3 SCARF1 APBB3 DGCR6 COX6A2 CLEC4G CLEC4D KLF5 HPX HKDC1 ARR3 TTC9B DRD3 RGSL1 GRIN3A GP2 CEBPE P2RY13 DQX1 LMOD3 EVPLL
F2RL3 CTSF FAM25C NLRP4 POPDC2 OR14A2 CLEC18A TGM6 IFNE TEX35 WNT2 ICAM2 CXorf58 OR6B1 WFDC11 GOLGA8K SMPD1 SMPD3 CD3D PSD2 RDH16 PITX3 PTPN7 IL27 CLCNKB
SERPINB4 ERP27 PRRX1 NXF2B HMGB4 CSF1R ECM1 SLC38A3 ABCA13 POU3F2 ADCY4 RTN4RL1 APOL3 CHRM4 PPEF2 OR8J1 DDX4 ANKRD62 HAPLN1 MAP1LC3B2 CCDC85A NUBP1 BTAF1 GBF1 AIF1
RABEP1 SSBP4 SCRN1 ZNF143 METRN ZNF169 LYRM7 RMDN3 CENPVL3 RAC1 ANLN DSTN RYR3 ZNF564 TRAPPC13 PIK3CB DOC2B RAB11FIP5 OAS3 DCAF4L1 GAS2 CLSTN1 TBC1D2B DDX46 PIH1D1
CAPN1 TUBGCP3 ZNF440 HMGN4 PATJ RAMP2 AGMO RIOX1 ABCD4 AHNAK2 GDA FBXL22 SNAPC3 TEKTIP1 PDE7B GABRR2 SLC35E2B MEGF10 TNK1 PHF21A GNAS FAAH2 PRPF4 ZNF580 EPS8
NRSN1 ZNF79 RINL BRD9 ATP1B2 CENPA

Decreased expression (121):
- TRIM73 (tripartite motif containing 73)
- SYCP1 (synaptonemal complex protein 1)
- POMC (proopiomelanocortin)
- PNPLA1 (patatin like domain 1, omega-hydroxyceramide transacylase)
- GRIN2C (glutamate ionotropic receptor NMDA type subunit 2C)
- ZFAND2A (zinc finger AN1-type containing 2A)
- CBFA2T3 (CBFA2/RUNX1 partner transcriptional co-repressor 3)
- IGFBP7 (insulin like growth factor binding protein 7)
- KCNRG (potassium channel regulator)
- MFSD6L (major facilitator superfamily domain containing 6 like)
- LGALS7B (galectin 7B)
- GPER1 (G protein-coupled estrogen receptor 1)
- AMER2 (APC membrane recruitment protein 2)
- ZNF517 (zinc finger protein 517)
- ANGPTL7 (angiopoietin like 7)
- TMEM86A (transmembrane protein 86A)
- CBS (cystathionine beta-synthase)
- SLC6A3 (solute carrier family 6 member 3)
- CNTNAP4 (contactin associated protein family member 4)
- LINC02560 (long independently transcribed non-coding RNA 2560)
- SHISAL2A (shisa like 2A)
- ALKAL1 (ALK and LTK ligand 1)
- SLC5A11 (solute carrier family 5 member 11)
- BIRC3 (baculoviral IAP repeat containing 3)
- CXCL2 (C-X-C motif chemokine ligand 2)
- DRP2 (dystrophin related protein 2)
- GADL1 (GAD like acidic amino acid decarboxylase 1)
- OR2A42 (olfactory receptor family 2 subfamily A member 42)
- VSTM1 (V-set and transmembrane domain containing 1)
- MEOX2 (mesenchyme homeobox 2)
- BCAN (brevican)
- RHCG (Rh family C glycoprotein)
- C6orf136 (chromosome 6 open reading frame 136)
- SAXO5 (stabilizer of axonemal microtubules 5)
- PTPRN (protein tyrosine phosphatase receptor type N)
- EDARADD (EDAR associated via death domain)
- ZNF574 (zinc finger protein 574)
- TFE3 (transcription factor binding to IGHM enhancer 3)
- ZNF57 (zinc finger protein 57)
- PLPPR4 (phospholipid phosphatase related 4)
- CELSR1 (cadherin EGF LAG seven-pass G-type receptor 1)
- SUSD6 (sushi domain containing 6)
- TIPE3 (TNF alpha induced protein 8 like 3)
- TMEM167B (transmembrane protein 167B)
- FGGY (FGGY carbohydrate kinase domain containing)
- MAIP1 (matrix AAA peptidase interacting protein 1)
- PROCR (protein C receptor)
- GABRR3 (gamma-aminobutyric acid type A receptor subunit rho3)
- VWF (von Willebrand factor)
- EFEMP2 (EGF-like fibulin extracellular matrix protein 2)
- EMD (emerin)
- JMJD7 (jumonji domain containing 7)
- GPX8 (glutathione peroxidase 8 (putative))
- RSPH1 (radial spoke head component 1)
- MFNG (MFNG O-fucosylpeptide 3-beta-N-acetylglucosaminyltransferase)
- TSPAN7 (tetraspanin 7)
- C6orf89 (chromosome 6 open reading frame 89)
- ARHGAP29 (Rho GTPase activating protein 29)
- VPS37C (VPS37C subunit of ESCRT-I)
- PYDC1 (pyrin domain containing 1)
- TEX29 (testis expressed 29)
- DNAAF19 (dynein axonemal assembly factor 19)
- PLXDC1 (plexin domain containing 1)
- KCNAB1 (potassium voltage-gated channel subfamily A regulatory beta subunit 1)
- ZNF511 (zinc finger protein 511)
- SUMO1 (small ubiquitin like modifier 1)
- GALNT2 (polypeptide N-acetylgalactosaminyltransferase 2)
- IRS1 (insulin receptor substrate 1)
- DECR1 (2,4-dienoyl-CoA reductase 1)
- ITPK1 (inositol-tetrakisphosphate 1-kinase)
- VAV3 (vav guanine nucleotide exchange factor 3)
- NISCH (nischarin)
- H2BC7 (H2B clustered histone 7)
- ZSWIM6 (zinc finger SWIM-type containing 6)
- CDIN1 (CDAN1 interacting nuclease 1)
- PRIM1 (DNA primase subunit 1)
- PSMG3 (proteasome assembly chaperone 3)
- CCDC107 (coiled-coil domain containing 107)
- CDC6 (cell division cycle 6)
- FH (fumarate hydratase)
- SKA3 (spindle and kinetochore associated complex subunit 3)
- MPPED1 (metallophosphoesterase domain containing 1)
- H2BC13 (H2B clustered histone 13)
- ZNF605 (zinc finger protein 605)
- C6orf141 (chromosome 6 open reading frame 141)
- ALDH1L1 (aldehyde dehydrogenase 1 family member L1)
- ATP5MK (ATP synthase membrane subunit k)
- USP40 (ubiquitin specific peptidase 40)
- USP1 (ubiquitin specific peptidase 1)
- LTB4R (leukotriene B4 receptor)
- MAP10 (microtubule associated protein 10)
- ANXA4 (annexin A4)
- SF3B5 (splicing factor 3b subunit 5)
- TEX22 (testis expressed 22)
- RUSC1 (RUN and SH3 domain containing 1)
- COL9A3 (collagen type IX alpha 3 chain)
- FERMT3 (FERM domain containing kindlin 3)
- PGAM2 (phosphoglycerate mutase 2)
- CRIP2 (cysteine rich protein 2)
- CBFA2T2 (CBFA2/RUNX1 partner transcriptional co-repressor 2)
- LDHD (lactate dehydrogenase D)
- TEX264 (testis expressed 264, ER-phagy receptor)
- CDHR2 (cadherin related family member 2)
- TMEM17 (transmembrane protein 17)
- SBF2 (SET binding factor 2)
- FAM174A (family with sequence similarity 174 member A)
- OSBP (oxysterol binding protein)
- ATAD3A (ATPase family AAA domain containing 3A)
- ETFDH (electron transfer flavoprotein dehydrogenase)
- BBS7 (Bardet-Biedl syndrome 7)
- MED25 (mediator complex subunit 25)
- INPP5E (inositol polyphosphate-5-phosphatase E)
- CNOT12 (CCR4-NOT transcription complex subunit 12)
- ST6GALNAC4 (ST6 N-acetylgalactosaminide alpha-2,6-sialyltransferase 4)
- CHP2 (calcineurin like EF-hand protein 2)
- BRWD1 (bromodomain and WD repeat domain containing 1)
- PPP2CB (protein phosphatase 2 catalytic subunit beta)
- ESYT1 (extended synaptotagmin 1)
- SSRP1 (structure specific recognition protein 1)
- SMC1A (structural maintenance of chromosomes 1A)
- TMEM80 (transmembrane protein 80)
